Silenced gene: SERF1A
Species: Homo sapiens
Database: CM4AI KOLF21J CRISPRi Gene Perturbation Atlas, Harmonizome

Up-regulated genes (265):
PHACTR2, ITPKA, BLNK, TXLNB, NOX1, PPP1R35, TRIM55, SPINT3, PLA1A, OR56A3, KLK5, MKLN1, SPOCK2, TMPRSS11B, PROX2, NBDY, MRC1, SIM1, TSPAN19, LYLDT1, ADAD2, DRP2, P2RY2, HLA-DMB, CLEC18B,
ACTR3C, C2orf80, NHLRC4, BAAT, NRAP, TSGA13, C1orf105, TBX3, CLDN5, KBTBD11, PNLIPRP2, NT5E, LMTK1, S100B, FAM163A, GRM6, SIRT3, ABCA8, SHE, TBC1D28, UBA2, MC1R, PROZ, ZDHHC18, SLC30A2,
CLEC18C, PMP2, TNFAIP3, OR4D1, AQP1, FBXW9, ADRB1, DLK2, OR52N1, EPHA10, C15orf62, XKRX, CFAP97D1, FOXP2, TSPAN33, MIA, DSPP, ANKRD24, PRAG1, EZH2, LAMTOR5, C11orf16, TREH, GPR21, DMRTC1B,
CES1, ADNP, ST6GALNAC2, TMEM255A, TMEM170B, OPRK1, KLF11, IL3, PROP1, CLEC4D, TMEM235, VWA7, SLC47A2, ADAM8, RTN4RL1, MAGEB17, ARHGDIG, ZCRB1, TRIM7, YIPF1, PHOSPHO1, TMEM45B, CFAP299, SEPTIN12, CFAP74,
SIGLEC15, APOBR, CD300A, ACBD7, CHI3L2, C8orf74, GPR4, ASTL, ARHGAP29, RPL29, FAM222A, CYTH2, RASGRF1, NPIPA8, SLITRK5, NCOA5, MYLK2, GSN, KDM6A, TNFRSF9, TRIM75, PAPOLB, PTPN5, KCNK9, DCP2,
CATSPERZ, VPS72, GALNT15, PRDM16, TLR4, GREM1, PCGF6, TRAF3IP3, C1QL2, CNTFR, TMEM176B, ELSPBP1, TCAP, UBE2Q1, DIO1, ARSH, CTRC, TTC16, KISS1, CTAGE1, INSRR, NAE1, EPS15L1, PRL, GUCY2F,
C10orf67, DNAJB5, EIF2AK3, NDN, FBXL18, ATP13A4, BARHL2, UROC1, ARID4B, PDE1A, NPIPB8, HSP90AA1, LOC122526780, SLC16A11, AZIN2, SPDYE11, SUPT16H, UBQLN3, CHRNA3, CNDP2, PLA2G10, LRRD1, B4GALNT2, KLLN, DHX35,
DOK7, THSD8, CFAP97D2, GLRA3, TMEM275, C10orf90, ANXA13, ASCL2, CD27, FKBP9, SKAP2, GMFG, MICA, ARGLU1, ARSB, TMEM236, OXT, GH1, SLC7A6, ETV3L, SCML4, SLC23A3, CARD10, EZHIP, ZNF551,
CEP152, UBE2L5, QRFPR, AXDND1, SYCP2, KLF4, APOC1, METTL21C, FOXR1, P2RY13, GJC2, TOMM20L, LOC124902436, MPPED1, DEFB131B, PLCXD3, OR2AG2, DEFB109B, SIAE, SPTLC1, CDHR5, SLC28A2, ACSL5, LTV1, SLC38A8,
HAL, SVOP, PPP5C, OSR1, HHLA2, TSC22D2, IL6, MAP3K7CL, KCNH8, GOLGB1, TEKT2, SLC9A5, PHLDB3, MAJIN, MICOS13, IMPG1, SLX1A, CCDC154, TMEM258, LHPP, CLEC4C, PLCG2, SLC7A13, HRAS, USP2,
NOTUM, SDR9C7, KLHL41, SBSPON, UNCX, C9orf43, TGM4, TMEM151A, CYSLTR1, MTCH1, COL19A1, AADACL4, DCAF7, SLC39A12, AQP7
